Organism: Homo sapiens
Source: Enrichr library LINCS L1000 Chem Pert
Set type: genes differentially expressed after treatment with a drug or compound
Resource: https://clue.io/

Up-regulated or higher (24):
ARHGAP29, C1S, CCNG2, CEBPD, CHI3L2, DPP4, ERBB3, GJA1, GPM6B, GPNMB, HMGB2, IFI27, IGFBP7, KIF14, MFAP5, MGP, MT1M, MTUS1, PLS3, SAT1, SERPINA3, SPARCL1, VAV3, VCAN

Down-regulated or lower (17):
FBP1, JMJD6, PHLDA1, NPTX2, HBEGF, PHLDA2, FOSL1, JCHAIN, SOWAHC, CPA3, AQP3, TUBB6, HBD, SDC4, ETS2, NR4A3, CPM

Set: LJP005 BT20 3H-buparlisib-1.11
